PHA-00816795-7076
Homo sapiens, Harmonizome dataset CMAP Signatures of Differentially Expressed Genes for Small Molecules

Set type: small molecule perturbation
Association: gene-small molecule associations by differential expression of gene following small molecule perturbation
Measurement: gene expression by microarray

Increased expression (98):
- SMARCD3 (SWI/SNF related BAF chromatin remodeling complex subunit D3)
- MAGEA6 (MAGE family member A6)
- TCF7L2 (transcription factor 7 like 2)
- PTPN2 (protein tyrosine phosphatase non-receptor type 2)
- CLCN3 (Cl-/H+ antiporter 3)
- USP27X (ubiquitin specific peptidase 27 X-linked)
- ZNF671 (zinc finger protein 671)
- PRR7 (proline rich 7, synaptic)
- TMEM63A (transmembrane protein 63A)
- PCNX1 (pecanex 1)
- CPD (carboxypeptidase D)
- TBC1D9B (TBC1 domain family member 9B)
- DZIP1 (DAZ interacting zinc finger protein 1)
- CIB2 (calcium and integrin binding family member 2)
- SGSM2 (small G protein signaling modulator 2)
- TLE4 (TLE family member 4, transcriptional corepressor)
- IFNAR2 (interferon alpha and beta receptor subunit 2)
- IGSF3 (immunoglobulin superfamily member 3)
- MCMBP (minichromosome maintenance complex binding protein)
- RNF126P1 (ring finger protein 126 pseudogene 1)
- TRPV1 (transient receptor potential cation channel subfamily V member 1)
- ZC3HAV1 (zinc finger CCCH-type containing, antiviral 1)
- OGG1 (8-oxoguanine DNA glycosylase)
- DNAJB9 (DnaJ heat shock protein family (Hsp40) member B9)
- COX4I1 (cytochrome c oxidase subunit 4I1)
- INHBA (inhibin subunit beta A)
- BAIAP2 (BAR/IMD domain containing adaptor protein 2)
- PDLIM7 (PDZ and LIM domain 7)
- ZNF778 (zinc finger protein 778)
- SZT2 (SZT2 subunit of KICSTOR complex)
- TM7SF3 (transmembrane 7 superfamily member 3)
- SAFB2 (scaffold attachment factor B2)
- ITPR2 (inositol 1,4,5-trisphosphate receptor type 2)
- TCTN1 (tectonic family member 1)
- SIK2 (salt inducible kinase 2)
- LARS2 (leucyl-tRNA synthetase 2, mitochondrial)
- DEF6 (DEF6 guanine nucleotide exchange factor)
- DTWD1 (DTW motif tRNA-uridine aminocarboxypropyltransferase 1)
- TRAK1 (trafficking kinesin protein 1)
- SHPK (sedoheptulokinase)
- SECISBP2 (SECIS binding protein 2)
- GPER1 (G protein-coupled estrogen receptor 1)
- KLF4 (KLF transcription factor 4)
- PCDH1 (protocadherin 1)
- ATP8B2 (ATPase phospholipid transporting 8B2)
- DDX54 (DEAD-box helicase 54)
- URI1 (URI1 prefoldin like chaperone)
- PNPLA4 (patatin like domain 4, phospholipase and triacylglycerol lipase)
- KCTD13 (potassium channel tetramerization domain containing 13)
- IL1RAP (interleukin 1 receptor accessory protein)
- CCNE1 (cyclin E1)
- BRF2 (BRF2 general transcription factor IIIB subunit)
- ALG12 (ALG12 alpha-1,6-mannosyltransferase)
- GABPA (GA binding protein transcription factor subunit alpha)
- PGGT1B (protein geranylgeranyltransferase type I subunit beta)
- ADCK2 (aarF domain containing kinase 2)
- DNAL4 (dynein axonemal light chain 4)
- PAFAH1B2 (platelet activating factor acetylhydrolase 1b catalytic subunit 2)
- TPMT (thiopurine S-methyltransferase)
- PLEKHM2 (pleckstrin homology and RUN domain containing M2)
- GOLIM4 (golgi integral membrane protein 4)
- PTP4A3 (protein tyrosine phosphatase 4A3)
- TULP4 (TUB like protein 4)
- ELP6 (elongator acetyltransferase complex subunit 6)
- HDGFL3 (HDGF like 3)
- CIAO3 (cytosolic iron-sulfur assembly component 3)
- USP20 (ubiquitin specific peptidase 20)
- CCDC85C (coiled-coil domain containing 85C)
- INPP5K (inositol polyphosphate-5-phosphatase K)
- MECP2 (methyl-CpG binding protein 2)
- FLAD1 (flavin adenine dinucleotide synthetase 1)
- VWA8 (von Willebrand factor A domain containing 8)
- AKR7A3 (aldo-keto reductase family 7 member A3)
- MARS1 (methionyl-tRNA synthetase 1)
- AHCYL2 (adenosylhomocysteinase like 2)
- OAS1 (2'-5'-oligoadenylate synthetase 1)
- IFI44L (interferon induced protein 44 like)
- NFX1 (nuclear transcription factor, X-box binding 1)
- ATF6 (activating transcription factor 6)
- APBB2 (amyloid beta precursor protein binding family B member 2)
- METTL3 (methyltransferase 3, N6-adenosine-methyltransferase complex catalytic subunit)
- ORAI2 (ORAI calcium release-activated calcium modulator 2)
- LPCAT3 (lysophosphatidylcholine acyltransferase 3)
- GPC1 (glypican 1)
- PACS2 (phosphofurin acidic cluster sorting protein 2)
- ADGRL1 (adhesion G protein-coupled receptor L1)
- NEDD9 (neural precursor cell expressed, developmentally down-regulated 9)
- PBX2 (PBX homeobox 2)
- VDR (vitamin D receptor)
- ZNF8 (zinc finger protein 8)
- GRK6 (G protein-coupled receptor kinase 6)
- FAM131B (family with sequence similarity 131 member B)
- SSH3 (slingshot protein phosphatase 3)
- PEX1 (peroxisomal biogenesis factor 1)
- MRPS18A (mitochondrial ribosomal protein S18A)
- MYH10 (myosin heavy chain 10)
- UPF3A (UPF3A regulator of nonsense mediated mRNA decay)
- KDM6B (lysine demethylase 6B)

Decreased expression (99):
- ABHD8 (abhydrolase domain containing 8)
- ACAD10 (acyl-CoA dehydrogenase family member 10)
- ADGRG2 (adhesion G protein-coupled receptor G2)
- ALPK1 (alpha kinase 1)
- ALPK3 (alpha kinase 3)
- ARHGEF16 (Rho guanine nucleotide exchange factor 16)
- ATXN2 (ataxin 2)
- BBS10 (Bardet-Biedl syndrome 10)
- CAPN5 (calpain 5)
- CCDC68 (coiled-coil domain containing 68)
- CEP97 (centrosomal protein 97)
- CERT1 (ceramide transporter 1)
- CLIP4 (CAP-Gly domain containing linker protein family member 4)
- CMKLR2 (chemerin chemokine-like receptor 2)
- CNNM4 (cyclin and CBS domain divalent metal cation transport mediator 4)
- CNPY3 (canopy FGF signaling regulator 3)
- CPZ (carboxypeptidase Z)
- CRISPLD2 (cysteine rich secretory protein LCCL domain containing 2)
- CTDP1 (CTD phosphatase 1)
- DEPDC1 (DEP domain containing 1)
- DHX35 (DEAH-box helicase 35)
- DLK2 (delta like non-canonical Notch ligand 2)
- DNAAF11 (dynein axonemal assembly factor 11)
- DNAJC3 (DnaJ heat shock protein family (Hsp40) member C3)
- DTX2 (deltex E3 ubiquitin ligase 2)
- DYRK3 (dual specificity tyrosine phosphorylation regulated kinase 3)
- EIF2AK2 (eukaryotic translation initiation factor 2 alpha kinase 2)
- EMSY (EMSY transcriptional repressor, BRCA2 interacting)
- FCHSD2 (FCH and double SH3 domains 2)
- FUT1 (fucosyltransferase 1 (H blood group))
- GJC1 (gap junction protein gamma 1)
- GLT8D2 (glycosyltransferase 8 domain containing 2)
- GPR137B (G protein-coupled receptor 137B)
- GRAMD4 (GRAM domain containing 4)
- H2AC11 (H2A clustered histone 11)
- HEMK2 (HemK methyltransferase 2, ETF1 glutamine and histone H4 lysine)
- HOOK1 (hook microtubule tethering protein 1)
- HSPB8 (heat shock protein family B (small) member 8)
- IRAK4 (interleukin 1 receptor associated kinase 4)
- LNPEP (leucyl and cystinyl aminopeptidase)
- LY6G5C (lymphocyte antigen 6 family member G5C)
- LZTR1 (leucine zipper like post translational regulator 1)
- MAGEH1 (MAGE family member H1)
- MANBA (mannosidase beta)
- MAST3 (microtubule associated serine/threonine kinase 3)
- MBTD1 (mbt domain containing 1)
- MCM9 (minichromosome maintenance 9 homologous recombination repair factor)
- MFGE8 (milk fat globule EGF and factor V/VIII domain containing)
- MMP13 (matrix metallopeptidase 13)
- MOXD1 (monooxygenase DBH like 1)
- NT5C (5', 3'-nucleotidase, cytosolic)
- ONECUT2 (one cut homeobox 2)
- OSMR (oncostatin M receptor)
- PADI1 (peptidyl arginine deiminase 1)
- PALS1 (protein associated with LIN7 1, MAGUK p55 family member)
- PAQR6 (progestin and adipoQ receptor family member 6)
- PARP3 (poly(ADP-ribose) polymerase family member 3)
- PBLD (phenazine biosynthesis like protein domain containing)
- PILRB (paired immunoglobin like type 2 receptor beta)
- PLEKHA2 (pleckstrin homology domain containing A2)
- PORCN (porcupine O-acyltransferase)
- POU5F1B (POU class 5 homeobox 1B)
- PRKAB2 (protein kinase AMP-activated non-catalytic subunit beta 2)
- PRSS16 (serine protease 16)
- PTPRU (protein tyrosine phosphatase receptor type U)
- RAB23 (RAB23, member RAS oncogene family)
- RAD51D (RAD51 paralog D)
- RGL2 (ral guanine nucleotide dissociation stimulator like 2)
- RGS17 (regulator of G protein signaling 17)
- RHPN1-AS1 (RHPN1 antisense RNA 1)
- RUSC2 (RUN and SH3 domain containing 2)
- S100A3 (S100 calcium binding protein A3)
- SAYSD1 (SAYSVFN motif domain containing 1)
- SLC12A8 (solute carrier family 12 member 8)
- SLC43A1 (solute carrier family 43 member 1)
- SLC46A3 (solute carrier family 46 member 3)
- SLC4A3 (solute carrier family 4 member 3)
- SLC8B1 (solute carrier family 8 member B1)
- SMG1 (SMG1 nonsense mediated mRNA decay associated PI3K related kinase)
- SSNA1 (SS nuclear autoantigen 1)
- STK16 (serine/threonine kinase 16)
- TBC1D19 (TBC1 domain family member 19)
- TCTA (T cell leukemia translocation altered)
- TM7SF2 (transmembrane 7 superfamily member 2)
- TMEM120B (transmembrane protein 120B)
- TMOD3 (tropomodulin 3)
- TNFSF15 (TNF superfamily member 15)
- TPST2 (tyrosylprotein sulfotransferase 2)
- TRAF6 (TNF receptor associated factor 6)
- TRPM4 (transient receptor potential cation channel subfamily M member 4)
- TTF2 (transcription termination factor 2)
- UAP1L1 (UDP-N-acetylglucosamine pyrophosphorylase 1 like 1)
- USP6 (ubiquitin specific peptidase 6)
- WDR76 (WD repeat domain 76)
- ZBED8 (zinc finger BED-type containing 8)
- ZDHHC13 (zDHHC palmitoyltransferase 13)
- ZNF273 (zinc finger protein 273)
- ZNF37BP (zinc finger protein 37B, pseudogene)
- ZNF668 (zinc finger protein 668)
